CB-82-BV25_10uM
Homo sapiens, Harmonizome dataset NIBR DRUG-seq U2OS MoA Box Gene Expression Profiles

Dose=10uM, [4-(2-Acetylamino-2-{1-[2-carbamoyl-1-(3-naphthalen-1-yl-propylcarbamoyl)-ethylcarbamoyl]-cyclohexylcarbamoyl}-ethyl)-benzyl]-phosphonic acid, Grb2 SH2 Domain Inhibitors targeting GRB2, PTK2B, PTK2, PTK6, PTK7 (Novartis, 10699955)

Link: https://pubchem.ncbi.nlm.nih.gov/compound/10699955
Set type: drug perturbation
Association: gene-drug perturbation associations by differential expression of gene following drug perturbation
Measurement: gene expression by RNA-seq

Increased expression (120):
- ATP6V0B (ATPase H+ transporting V0 subunit b)
- C19orf33 (chromosome 19 open reading frame 33)
- CRYAB (crystallin alpha B)
- FAU (FAU ubiquitin like and ribosomal protein S30 fusion)
- RPS11 (ribosomal protein S11)
- RPLP2 (ribosomal protein lateral stalk subunit P2)
- PFDN5 (prefoldin subunit 5)
- RPS19 (ribosomal protein S19)
- SSR4 (signal sequence receptor subunit 4)
- RPS27A (ribosomal protein S27a)
- RPL28 (ribosomal protein L28)
- UBA52 (ubiquitin A-52 residue ribosomal protein fusion product 1)
- MYL2 (myosin light chain 2)
- RPL18A (ribosomal protein L18a)
- RPLP1 (ribosomal protein lateral stalk subunit P1)
- RPS17 (ribosomal protein S17)
- GUK1 (guanylate kinase 1)
- TNNI3 (troponin I3, cardiac type)
- RPS21 (ribosomal protein S21)
- RPL19 (ribosomal protein L19)
- UQCRQ (ubiquinol-cytochrome c reductase complex III subunit VII)
- RPS10 (ribosomal protein S10)
- RPS9 (ribosomal protein S9)
- RPS16 (ribosomal protein S16)
- MYL12B (myosin light chain 12B)
- SERF2 (small EDRK-rich factor 2)
- APOBEC3B (apolipoprotein B mRNA editing enzyme catalytic subunit 3B)
- TMSB10 (thymosin beta 10)
- RPS29 (ribosomal protein S29)
- RPL38 (ribosomal protein L38)
- RPS12 (ribosomal protein S12)
- UBC (ubiquitin C)
- UQCR11 (ubiquinol-cytochrome c reductase, complex III subunit XI)
- NDUFB2 (NADH:ubiquinone oxidoreductase subunit B2)
- POLR2L (RNA polymerase II, I and III subunit L)
- MRPL52 (mitochondrial ribosomal protein L52)
- CHURC1-FNTB (CHURC1-FNTB readthrough)
- GSTO1 (glutathione S-transferase omega 1)
- RPL34 (ribosomal protein L34)
- RPL37 (ribosomal protein L37)
- AKR1A1 (aldo-keto reductase family 1 member A1)
- RPL39 (ribosomal protein L39)
- UXT (ubiquitously expressed prefoldin like chaperone)
- RPL10A (ribosomal protein L10a)
- RPL15 (ribosomal protein L15)
- RPL35 (ribosomal protein L35)
- ATP5F1A (ATP synthase F1 subunit alpha)
- ROMO1 (reactive oxygen species modulator 1)
- RPS15 (ribosomal protein S15)
- RPS7 (ribosomal protein S7)
- RPL27 (ribosomal protein L27)
- RPL13A (ribosomal protein L13a)
- PSMA5 (proteasome 20S subunit alpha 5)
- NDUFA2 (NADH:ubiquinone oxidoreductase subunit A2)
- RPL36 (ribosomal protein L36)
- PHPT1 (phosphohistidine phosphatase 1)
- TMEM200A (transmembrane protein 200A)
- NDUFA11 (NADH:ubiquinone oxidoreductase subunit A11)
- PTP4A3 (protein tyrosine phosphatase 4A3)
- COX4I1 (cytochrome c oxidase subunit 4I1)
- NAA38 (N-alpha-acetyltransferase 38, NatC auxiliary subunit)
- RPL27A (ribosomal protein L27a)
- BLVRB (biliverdin reductase B)
- ATP5MF (ATP synthase membrane subunit f)
- NDUFB11 (NADH:ubiquinone oxidoreductase subunit B11)
- RPS23 (ribosomal protein S23)
- PSMB3 (proteasome 20S subunit beta 3)
- RPL23 (ribosomal protein L23)
- COX8A (cytochrome c oxidase subunit 8A)
- PSMB1 (proteasome 20S subunit beta 1)
- RBX1 (ring-box 1)
- MRPL51 (mitochondrial ribosomal protein L51)
- RPL31 (ribosomal protein L31)
- POLR2G (RNA polymerase II subunit G)
- RPS27 (ribosomal protein S27)
- IGFBP7 (insulin like growth factor binding protein 7)
- RPS25 (ribosomal protein S25)
- COX6B1 (cytochrome c oxidase subunit 6B1)
- RPS18 (ribosomal protein S18)
- ATOX1 (antioxidant 1 copper chaperone)
- UQCR10 (ubiquinol-cytochrome c reductase, complex III subunit X)
- COX14 (cytochrome c oxidase assembly factor COX14)
- PSME2 (proteasome activator subunit 2)
- TMEM160 (transmembrane protein 160)
- ECI1 (enoyl-CoA delta isomerase 1)
- LGALS1 (galectin 1)
- TSTD1 (thiosulfate sulfurtransferase like domain containing 1)
- RPS13 (ribosomal protein S13)
- RPL26 (ribosomal protein L26)
- NDUFB9 (NADH:ubiquinone oxidoreductase subunit B9)
- BLOC1S1 (biogenesis of lysosomal organelles complex 1 subunit 1)
- CD63 (CD63 molecule)
- DDTL (D-dopachrome tautomerase like)
- RNF181 (ring finger protein 181)
- ETHE1 (ETHE1 persulfide dioxygenase)
- RPL7A (ribosomal protein L7a)
- SCG5 (secretogranin V)
- NDUFB8 (NADH:ubiquinone oxidoreductase subunit B8)
- NPC2 (NPC intracellular cholesterol transporter 2)
- TIMM8B (translocase of inner mitochondrial membrane 8 homolog B)
- GSTP1 (glutathione S-transferase pi 1)
- PTRHD1 (peptidyl-tRNA hydrolase domain containing 1)
- TMEM258 (transmembrane protein 258)
- C1orf198 (chromosome 1 open reading frame 198)
- C12orf57 (chromosome 12 open reading frame 57)
- TUBA1B (tubulin alpha 1b)
- NDUFB7 (NADH:ubiquinone oxidoreductase subunit B7)
- PPIA (peptidylprolyl isomerase A)
- ATP5F1E (ATP synthase F1 subunit epsilon)
- TMA7 (translation machinery associated 7 homolog)
- NUDT5 (nudix hydrolase 5)
- ATP5PO (ATP synthase peripheral stalk subunit OSCP)
- SF3B5 (splicing factor 3b subunit 5)
- RPL37A (ribosomal protein L37a)
- FDPS (farnesyl diphosphate synthase)
- IFITM3 (interferon induced transmembrane protein 3)
- ZNHIT1 (zinc finger HIT-type containing 1)
- NDUFB6 (NADH:ubiquinone oxidoreductase subunit B6)
- MICOS13 (mitochondrial contact site and cristae organizing system subunit 13)
- MRPL15 (mitochondrial ribosomal protein L15)

Decreased expression (36):
ELAC2, ESYT1, HNRNPAB, DNAJC5, HNRNPA2B1, PKM, UBL4A, EIF3B, CALB2, PPM1G, ARF1, TLN1, RNPS1, TARDBP, RUVBL1, HMGXB4, WBP11, ARHGDIA, EEF2, ELAVL1, EEF1A2, CRY2, SF3A1, MARCKSL1, ILF3,
UBXN2A, ZNF783, ATP6V0C, ATP6AP1, CNDP2, USP5, MRPS2, TPI1, PFDN1, IMPDH1, SSRP1
